Organism: Homo sapiens
Source: Enrichr library LINCS L1000 Chem Pert
Set type: genes differentially expressed after treatment with a drug or compound
Resource: https://clue.io/

Up-regulated or higher (58):
- ABCA1 (ATP binding cassette subfamily A member 1)
- ABCC6 (ATP binding cassette subfamily C member 6)
- ABCC8 (ATP binding cassette subfamily C member 8)
- ACO2 (aconitase 2)
- ADGRB1 (adhesion G protein-coupled receptor B1)
- AFF1 (ALF transcription elongation factor 1)
- ALDOB (aldolase, fructose-bisphosphate B)
- AMT (aminomethyltransferase)
- AMZ2 (archaelysin family metallopeptidase 2)
- ANKRD12 (ankyrin repeat domain 12)
- AP3S2 (adaptor related protein complex 3 subunit sigma 2)
- APBA1 (amyloid beta precursor protein binding family A member 1)
- ARHGAP35 (Rho GTPase activating protein 35)
- ATP5MG (ATP synthase membrane subunit g)
- BFSP2 (beaded filament structural protein 2)
- BMP1 (bone morphogenetic protein 1)
- C5 (complement C5)
- CASKIN2 (CASK interacting protein 2)
- CCR1 (C-C motif chemokine receptor 1)
- CEP104 (centrosomal protein 104)
- CLCNKB (chloride voltage-gated channel Kb)
- CRB1 (crumbs cell polarity complex component 1)
- DEXI (Dexi homolog)
- DICER1 (dicer 1, ribonuclease III)
- DKFZP434A062 (uncharacterized LOC26102)
- EHD2 (EH domain containing 2)
- EML3 (EMAP like 3)
- EP300 (EP300 lysine acetyltransferase)
- EPS8 (EGFR pathway substrate 8, signaling adaptor)
- ERGIC3 (ERGIC and golgi 3)
- FNBP1 (formin binding protein 1)
- GLRX (glutaredoxin)
- GTPBP4 (GTP binding protein 4)
- GYG2 (glycogenin 2)
- HLA-DRA (major histocompatibility complex, class II, DR alpha)
- HSPH1 (heat shock protein family H (Hsp110) member 1)
- IGHM (immunoglobulin heavy constant mu)
- LIG3 (DNA ligase 3)
- LOC100170939
- MARS1 (methionyl-tRNA synthetase 1)
- MELK (maternal embryonic leucine zipper kinase)
- METTL4 (methyltransferase 4, N6-adenosine)
- MICALL1 (MICAL like 1)
- NOC2L (NOC2 like nucleolar associated transcriptional repressor)
- NPBWR2 (neuropeptides B and W receptor 2)
- NPRL3 (NPR3 like, GATOR1 complex subunit)
- OGT (O-linked N-acetylglucosamine (GlcNAc) transferase)
- PKP3 (plakophilin 3)
- PMP22 (peripheral myelin protein 22)
- PRNP (prion protein (Kanno blood group))
- PTK2B (protein tyrosine kinase 2 beta)
- RETREG2 (reticulophagy regulator family member 2)
- RPAP1 (RNA polymerase II associated protein 1)
- STUB1 (STIP1 homology and U-box containing protein 1)
- SYNGR3 (synaptogyrin 3)
- USP6NL (USP6 N-terminal like)
- WASHC3 (WASH complex subunit 3)
- XK (X-linked Kx blood group antigen, Kell and VPS13A binding protein)

Down-regulated or lower (28):
- ABCA5 (ATP binding cassette subfamily A member 5)
- AIMP2 (aminoacyl tRNA synthetase complex interacting multifunctional protein 2)
- ARID5B (AT-rich interaction domain 5B)
- CARTPT (CART prepropeptide)
- CD3E (CD3 epsilon subunit of T-cell receptor complex)
- CDH4 (cadherin 4)
- CLEC4M (C-type lectin domain family 4 member M)
- CNKSR1 (connector enhancer of kinase suppressor of Ras 1)
- CNOT4 (CCR4-NOT transcription complex subunit 4)
- DKK3 (dickkopf Wnt signaling pathway inhibitor 3)
- DNPH1 (2'-deoxynucleoside 5'-phosphate N-hydrolase 1)
- DPY19L2P2 (DPY19L2 pseudogene 2)
- FAM120A (family with sequence similarity 120 member A)
- GATA3 (GATA binding protein 3)
- GP9 (glycoprotein IX platelet)
- GRIN1 (glutamate ionotropic receptor NMDA type subunit 1)
- IGF2BP2 (insulin like growth factor 2 mRNA binding protein 2)
- KDELR2 (KDEL endoplasmic reticulum protein retention receptor 2)
- KIAA0753 (KIAA0753)
- KNOP1 (lysine rich nucleolar protein 1)
- MFNG (MFNG O-fucosylpeptide 3-beta-N-acetylglucosaminyltransferase)
- NCK2 (NCK adaptor protein 2)
- PARP2 (poly(ADP-ribose) polymerase 2)
- PCBD1 (pterin-4 alpha-carbinolamine dehydratase 1)
- PSMD9 (proteasome 26S subunit, non-ATPase 9)
- RPS6KA1 (ribosomal protein S6 kinase A1)
- TMED10 (transmembrane p24 trafficking protein 10)
- ZNHIT2 (zinc finger HIT-type containing 2)

Gene list: CPC019 HA1E 6H-BRD-A81282034-10.0
